GGT7
Homo sapiens, CM4AI KOLF21J CRISPRi Gene Perturbation Atlas, Harmonizome

Up-regulated genes (241):
DLEU7, AKR1C2, ADAMTSL2, USP1, TUBA3D, CFAP97D2, RPL23, ERICH3, TENM2, C8orf48, CLEC6A, ATP13A4, GLOD5, POLE, CSMD2, TRIM34, GOLGA8N, LAMP3, MANSC4, CHRDL2, TRIM73, TMEM178A, C18orf63, PLB1, FREM3,
CENPVL3, RAD17, SPEF2, SAR1A, CPM, TMEM163, ENTPD3, SLC9C2, IDI2, SMYD2, OR13J1, FNDC8, VPS29, GLUD2, KCNC2, MMAA, GPR6, OR51I2, B3GNT4, PNLIPRP1, ZPBP, FLACC1, MROH2A, SLC22A13, CX3CR1,
C1orf105, STK32C, KISS1, LOC124902436, COXFA4L3, C17orf113, RTL9, DNAI1, KLHL8, ZNF99, LGI1, CLIP3, ZNF572, LGALS14, SLC44A4, COL15A1, SFTPB, YBX1, GP2, CBLIF, FLRT2, LDHAL6A, NECTIN4, FGF16, RSPH9,
SPDYC, HPS1, KCNN4, VEGFD, EMP1, MARVELD1, BIN2, GPR12, WNT3A, LCN10, PTGS1, LRRD1, GLB1L, SPINK1, PBXIP1, STK40, CD177, CPXM2, LDHC, KCNK15, HES4, NSMCE3, FOXL2NB, VOPP1, TCP11L2,
CD6, ERVFRD-1, SOX13, HLA-DPA1, KCTD21, BRWD1, C1QTNF2, UGT1A1, GPR22, CPO, SMIM38, PLCH2, PLPP7, C1orf185, SCRG1, OAZ3, COLEC11, ICAM1, TAGAP, CHL1, TEX46, BAAT, CHRM1, RRBP1, STING1,
GK5, FAM240C, C1QTNF12, CORIN, ZCCHC18, PDHX, DHX36, VWA7, CD96, ZNF20, FOXL1, TUBB1, PTH1R, PMP2, GREP1, CSDC2, FNDC1, LOC112694756, C7, COL11A2, MASP1, LOC124901449, BARX1, ANAPC4, HGD,
ACTL8, INSL3, URB1, LIN7C, TBL1X, BRINP3, GDPD3, MSMP, MMEL1, TMEM132E, ATP13A5, CDC27, SLC7A9, TATDN2, FAHD2B, RFESD, MID1, SFT2D3, ZNF551, FAM86B2, FHL2, SMIM45, PCDHGC3, TLE1, HEXIM2,
SGK2, NPC1L1, GPR55, SNRPB, C22orf31, UTS2B, SIAH3, UQCRH, IDUA, CELF6, MOV10L1, IL18R1, PDE7B, MEIKIN, TNNI3K, DIRAS3, WDR97, KIF19, TRIM17, AMER3, DMP1, BIRC7, PNPLA1, RBBP8NL, MYOCOS,
ZP1, TMEM132C, ATG7, FCER1G, SDR16C5, PRPH2, OTOA, SKOR1, C9orf43, PEX6, HYI, SP1, ERICH6B, PEAR1, FGL2, OTP, FBXO47, FAM43A, RDH8, FAM178B, ADGRG7, ABCC3, CD226, PRCD, NMUR1,
TMEM45B, ARR3, HAMP, BCL2L1, ZNF519, NDP, MRO, C3AR1, WNT16, LBR, RBM4, ALDH9A1, CRB1, RPS27, SPSB3, AKAP1
